PREB
Homo sapiens, CM4AI KOLF21J CRISPRi Gene Perturbation Atlas, Harmonizome

Up-regulated genes (309):
ABRACL, ACAD8, ACOT1, ACOT12, ADAD2, AGMO, AQP3, ARHGEF38, ARPC2, ASS1, ATM, ATOH1, ATP10B, ATP13A4, ATP5PD, ATP6V1F, AZGP1, B4GALNT1, BFSP2, BRAF, BZW1, C11orf87, C19orf25, C1orf105, C2orf80,
C3, C3AR1, C3orf49, CACNG3, CALCA, CAMK1G, CAPN11, CARD16, CBLN1, CBX5, CCDC146, CCDC158, CCDC22, CCDC59, CCN3, CCT8, CD164L2, CD27, CD48, CD79B, CD86, CDH12, CDHR2, CELA1, CHI3L1,
CIMIP2C, CLCF1, CLDN22, CLEC14A, COX8C, CPHXL2, CSAG3, CTC1, CYB561, CYS1, DCAF4L1, DCPH1, DDX18, DDX53, DEPDC4, DGCR6, DLG3, DMRT1, DNAAF1, DRC7, DRD2, DSG3, DSN1, E2F5, EEF1D,
EIF2AK1, EIF2B3, ERICH4, F2R, FADS6, FAM107A, FAM180A, FBXL22, FBXO40, FETUB, FGG, FNDC7, FRK, GAD1, GALNT12, GAPDHS, GARS1, GATA5, GBX1, GDF9, GH2, GHRHR, GIPC3, GJA5, GLRB,
GOLGA6A, GORASP1, GP2, GPR183, GPR83, GPR87, GREP1, GRIN3B, GSTT2B, GUCY2D, H2BK1, HCRTR2, HCST, HEXB, HGS, HHLA2, HIPK4, HLA-DOB, HLA-DPA1, HNF4A, HNRNPA0, HS3ST6, IBTK, IGFL4, IGSF22,
IL12A, IL21R, IL22RA1, INCA1, INSC, INSYN1, ITGBL1, JCHAIN, KASH5, KCNJ4, KCNT1, KCTD12, KIF19, KISS1, KLB, KRT86, LAD1, LCMT2, LCN9, LEF1, LEO1, LIAS, LILRB3, LIX1, LMOD3,
LOC107986837, LOC122539214, LPA, LRRC55, LRRIQ4, MAP6, MAP7, MARCOL, MCHR1, MEOX1, MITF, MLC1, MLN, MOB1A, MOS, MS4A4A, MSC, MSX2, MT1G, MUC1, MYH13, MYLK2, MZB1, NDUFAB1, NFE2,
NFKB1, NIBAN3, NMI, NNT, NPIPB15, NR1I3, NR2F2, NRG4, NRN1L, NSRP1, NT5C3B, NUCB2, NUTM2G, NWD2, NXPH4, NYX, OASL, OOSP4B, OR14A2, OTP, P2RY12, PAK3, PAPOLB, PAQR6, PARP4,
PCDHGA12, PCDHGB7, PDCL, PDE7B, PDZD9, PEBP4, PENK, PIERCE1, PIGF, PIM2, PLA2G4B, PLA2G4E, PLA2R1, PLB1, PODNL1, POLR2J2, POU3F2, PPCS, PPP1R27, PPP1R3G, PRAP1, PRB2, PRCC, PROZ, PRSS33,
PRTN3, PSAT1, PSCA, PSTPIP1, PTGDR, PTGER1, PYGO1, RAET1E, RARRES2, RARS1, RBM24, RBM44, REN, RFPL3, RHOJ, RIIAD1, RIPOR1, RPL3, RPL36A, RPL4, RPS6KC1, RUFY4, SCARA5, SCN10A, SCN3B,
SERINC4, SHC4, SKAP1, SLC12A3, SLC18A2, SLC30A10, SLC35B4, SLC38A3, SLC51B, SLC52A1, SLC5A1, SLC6A1, SLC6A13, SLC7A6OS, SMIM38, SNTN, SNX17, SPAAR, SPDYE17, SPDYE6, STK11, STOML1, STX19, TAS2R8, TBPL2,
TEX101, TEX12, TGM1, TLE6, TLN1, TLR6, TM9SF1, TMC2, TMEM14C, TMEM176B, TMEM50A, TMIGD2, TMLHE, TNFSF10, TNFSF8, TREX2, TRIM50, TRIM58, TRPC5OS, TSN, TTC22, TUBA8, TVP23B, TYRP1, UBXN2A,
WDR64, WNT7B, XCL1, YIPF5, ZCCHC18, ZDHHC22, ZNF212, ZNF469, ZPLD1
